# FGFR3 KD HUMAN GSE41035 SAMPLE 1020

Organism: Homo sapiens
Source: KEA3, kinase perturbations GEO library
Content: genes that change after a single kinase is perturbed (GEO study)

Genes (296):
LY96 LOC339862 POU6F2-AS2 JDP2 LOC100131541 MUC15 OVGP1 PWWP3B TNFSF10 ZBED2 MAFB LOC100131564 LAMB3 SELENOW VTCN1 KLF3-AS1 VSIG2 MEIS1 LOC100131993 PLGLB1 SERPINF1 EFEMP1 COL4A4 CFAP206 UPK1B
UCP2 WNT10A CCDC148 ADM SLC22A5 ID2 BST1 MAN1A1 TIMP2 RRAGD SPATA17 GLRX ANKRD36B SIDT2 SASH1 PIGZ GPNMB MGAM CDC42EP3 TRPC1 DNAI4 MT1F SLC16A7 ZNF818P ANXA3
MAP2 FGD3 SATB1 OLR1 PPM1K GLIS2 SAG CNGA1 HOXA5 LOC100190986 ZNF862 MDK LIMCH1 EDN1 TNFRSF14 CLK1 PP14571 UPK1A NBPF15 FOXQ1 LMNTD2 GKN1 CYP1A1 LRRN1 PIK3IP1
LOC100272216 FOXA1 XIST SLITRK6 GUSBP15 SGSH PLAGL1 WLS CHKB-CPT1B LOC653602 SVOPL SEMA3E BMP2 PCAT7 HMCN1 ERP27 GABRP TBC1D3H ZNF185 NFKBIA ATP2B4 CCDC80 VSIR C1orf87 MUC20
SYNGR3 ID4 CYP4B1 MBOAT1 KIF28P H2AC6 NR3C1 BAMBI RSRP1 H2BC8 BPGM EGFL6 ADCY10P1 PTGER4 STARD5 BIRC3 CLDN8 EFHC1 CYB5R2 LOC100506948 LNCAROD MYCL A2M-AS1 TMSB15A ID2B
CDK14 CLIC3 CDK3 IFITM1 GOLGA8H EGFEM1P CPAMD8 CCDC85A SERPINB2 ATP6V1B1 ID1 NEURL1B TSGA10 SPOCK1 CD55 BPIFB1 GRN LINC00537 CYP3A5 MIR646HG LOC100510692 USP31 CYP2F1 TSPAN8 BCAS1
MT-CO1 TAPT1-AS1 ZNF432 CTSK CRISP3 DHRS2 OSR2 BMF GOLGA8B ZNF610 PFKFB3 AGBL2 HES4 ZNF204P NR1D2 SCNN1B GUSBP3 FGF13 NKX6-2 KLHL13 HPGD ST3GAL1 FOXO6 LYN CCN2
TRIM22 POLR2J2 NR2F2-AS1 UPK2 PDZK1 KRT15 LOC100288152 NOTCH2NLA SELENOP ZNF763 LOC100134445 ALS2CL SCNN1G CYS1 ZFP3 TNFSF15 FLRT3 POGLUT3 ZNF431 DSG2 MTUS2 ZDHHC8BP HERPUD1 TMEM52B CBFA2T2
PNRC1 SLX4IP NDRG1 GLYCTK-AS1 DLK2 CLK4 GPR34 LINC00525 MAP7D2 MATN2 NEAT1 EMX2 IRF9 CD109 ABAT LY6S-AS1 EYA2 COL18A1 PAQR6 PLSCR4 JAG2 IFI44L ITLN1 TGFBI ZSCAN26
LOC100509961 HERC5 MYL9 DAPK1-IT1 C12orf75 LOC100131043 MYL2 ROBO1 LOC728061 LBH PILRB LOC727820 ZNF404 PALM ID3 LOC153682 METRNL MIR181A2HG PPP1R3B LOC100507153 ALPP MPPED2 GABRE GPT NANOG
HCFC1R1 LOC100507557 ITGAV APCDD1 TCF7L1 MAB21L3 IFIT1 PRRG4 PTPN14 ZBTB20 BTN3A3 DDI1 ENPP5 PRODH LAMA5 TMC4 PDE8B CALCOCO1 CPA2 CFD PYCARD NAP1L5 TUBB6 OPTN RNASE4
P2RX7 ATP1A4 MED18 SLC35A1 AMOT CLTRN BST2 PCDHGA4 AGAP11 ATL1 LOC100286909 OLFML2A EPS8 SOS1-IT1 TENT5A TOP6BL PDGFD ANG LOC100129406 RHOU SNX31
